Gene set: Setdb1-Mediated H3K9 Enriched Inactive GSE66523 1
Species: Mus musculus
Database: Enrichr library RNAseq Automatic GEO Signatures Mouse
Study: GSE66523
Set type: genes differentially expressed between conditions of a GEO RNA-seq study

Up-regulated or higher (250):
Mest, Anpep, Rgs2, Ppp1r9a, Ptpn18, Icosl, GM21293, Ptgis, Aspg, Suds3, Dhps, Tex21, Gm8279, Emc8, Basp1, Ajuba, Gm13241, Maco1, Slc25a40, Zfp958, Zfp473, Slc38a2, Mapk8ip1, Pcbp4, Dok2,
Hdgf, Plekhm1, Slc17a7, Gja1, Zim1, Gpsm3, H2bc4, Isyna1, Puf60, Ube2v1, Bag3, Hecw2, Vill, Trim27, Wdr24, Pwwp2b, Kcnb1, Dlk1, Pxdn, Pabpc1, Nav2, Spop, Steap3, Slc2a5, Acot2,
Akr1b8, Myrf, Ptpn13, Tle4, Phc1, Eef1b2, Dppa4, Dapk1, Tmem45a, Gramd2b, Kpna2, Slc7a7, Slc29a4, Cdc20, Mapkapk3, Otx2, Piezo1, Vrtn, Crmp1, Gbp4, Gm17709, Gm4332, Plk1, Cacnb3, Tmem130,
Serpine2, Atcay, S100a6, Palld, Cacng8, Atf7ip, Sult4a1, Topaz1, Rbm43, Hand1, Zic3, H3f3b, Zfp512b, Aass, Nol9, Ppm1a, Wdr86, Cks1b, Hmgn2, Vps53, Enpp3, Mapk11, Arhgap11a, Maf1, Fgfr2,
Duxbl1, Rarg, Dnmt3b, Mael, Zfp354b, Phactr3, Josd2, Cdkl2, Tpt1, Unc45b, Slc12a9, Tasor2, Cgnl1, Slc1a3, Dnmt3l, Vwa1, Fer1l4, Zbtb7b, Spata13, Usf1, Syt4, Mzb1, Tmem79, Fis1, Rrbp1,
Map7d1, Paf1, Atp1a4, Lgr4, Rangap1, Perp, Mboat1, Atxn7l1, Tuba1a, Epcam, Lama5, Actn4, Efnb2, Dhx8, Stk32c, Zscan4f, Trim44, H1f2, Adgrl1, Ly6e, Arhgef9, Tcfl5, Pdk1, Pla2g10, Larp1,
Cdkn1c, Rprm, Wdr35, Ecscr, Plcd1, Nudt9, Pafah2, Atp1a3, Prr7, Fzr1, Dnmt3a, Upp2, Tal1, Ca2, Syngr3, Naprt, Cyb5r1, Nfatc2, Tex101, Steap1, Gm5795, AW551984, Bub3, Alox5ap, Lypd2,
Pdzd2, Tmem125, Ttll1, Cemip2, Enc1, Col18a1, Clstn3, Ptk2b, Gap43, Mark4, Prph, Esrp1, Pdzd4, Stk11, Col7a1, Tchh, Peg3, Cdh3, Slc4a2, Phf21a, Cdk2ap1, Gpt, Chd4, Podxl, Pou4f3,
Pakap, Zcwpw1, Arhgef28, Crabp2, Peg10, Dmkn, Flnc, Carhsp1, Hsd17b11, Pde1b, Ntrk2, Ece1, Utf1, Dok4, Ddx41, Ramp3, Mmp14, Klhdc3, Tcstv1a, Mkrn1, Id1, H2ac8, Arhgef1, Hmgn1, Lin28a,
Ahdc1, Kndc1, B3gnt7, Creb3l1, Pfdn6, Eno3, Kcnn4, Fam89a, 9930012K11Rik, Clmb, Mov10l1, Cyth2, Upk3b, Supt6, Git1, Ext1, Gm20657, Tcstv2b, Selenoi, Pbx2, Ccdc85a, Trmu, Asxl1, Rfx1, S100a10

Down-regulated or lower (250):
2510009E07Rik, Ablim1, Ablim2, Acacb, Acox3, Adgrg2, Adhfe1, Agk, Ago2, Aldh1l1, Alpk3, Hap1, Aqp3, Aqp8, Arhgap17, Arhgap20, Arhgef10l, Arl11, Asns, Aurkc, Baz2b, Bdh1, Bicc1, Brwd1, C130074G19Rik,
Ca5a, Ca8, Cadm4, Calb2, Casp9, Cat, Ccdc88a, Ccdc93, Cd3g, Cdc42ep4, Cdo1, Cdpf1, Cdx1, Cfl2, Cfp, Chd3, Chm, Cnga4, Cnksr2, Col6a1, Cox6a2, Coxfa4l3, Cpsf4l, Cpt1a, Creb3l2,
Crxos, Dclk3, Ddn, Dhcr7, Dmgdh, Dmxl2, Dnah8, Dnajc3, Dpp4, Dpp7, Eda, Eddm13, Elovl7, Epb41l4b, Erg28, Ext2, Fam107b, Fam178b, Fam3b, Fam53b, Fam81a, Fat2, Ffar3, Fgg, Fktn,
Flrt3, Fndc3b, Foxc1, Foxd1, Frmd4a, Gaa, Galnt16, Gata2, Gcat, Gcnt4, Glis3, Glrp1, Gltp, Gm12463, Gm13889, Gm2832, Gpr107, Grm4, Gsc, Gsta2, Gstm3, Hoxc4, Hscb, Hsd17b7, Hsd3b7,
Hspb7, Id4, Igsf9b, Il6ra, Insig1, Itprid2, Kank4, Kctd6, Kdm3b, Klf15, Lgalsl, Lhfpl2, Lhx2, Lingo1, Lmo1, Lonrf3, Lrrc15, Lrrc31, Lrrc34, Ly75, M1ap, Magt1, Mal, Man2a1, Mavs,
Mccc1, Mdfic, Meis2, Mfsd1, Mks1, Mobp, Mtbp, Mtm1, Myo5c, Nacc2, Nceh1, Neo1, Nhsl1, Niban1, Nkx6-3, Nlrp9c, Nr2c2ap, Nt5dc3, Nup210, Nupr1, Oat, Ocrl, Optn, Osbpl6, Pcdh19,
Pdia5, Pdp2, Pdxk, Pdzrn4, Pgbd5, Pgc, Ggt1, Pglyrp1, Pgm1, Phactr2, Pigh, Pip5k1b, Plcl2, Plekhb2, Plekhh1, Plpp3, Plxna2, Ppic, Ppp1r14d, Prap1, Mbp, Prkg2, Prrc2b, Prrt1b, Pxmp4,
Rab2b, Rac2, Rad9a, Rapsn, Rasgef1a, Rasgrp1, Rcn1, Renbp, Rerg, Rhcg, Rhox4g, Rnaseh2b, Rnf144b, Rnf213, RP24-370L8.11, Rpl15-ps3, S100a13, Sema4f, Setdb1, Sfrp1, Sp5, Sfxn3, Sh2d4a, Sh3bp1, Sh3gl2,
Sirpa, Slc15a1, Slc16a6, Slc16a9, Slc25a1, Slc25a48, Slc36a1, Slc39a11, Slit2, Smad9, Smarca2, Sorl1, Sox18, Sstr5, St8sia6, Stk33, Strip2, Susd1, Tac2, Tbx2, Tdrp, Tex14, Tgfbr3, Tgm2, Tigd2,
Tlcd5, Tlx2, Tmco4, Tmem117, Tmem135, Tmem14c, Tmem181a, Tmem181b-ps, Tmx2, Tnni1, Tnnt2, Trpm1, Tspan14, Ttc28, Ttyh2, Ube2l6, Ugcg, Usp49, Wdfy4, Yipf1, Zc3hav1l, Pex1, Zfp383, Zfp800, Zfp931
